# LJP005 MCF10A 24H-PF-431396-3.33

Organism: Homo sapiens
Source: Enrichr library LINCS L1000 Chem Pert
Set type: genes differentially expressed after treatment with a drug or compound
Resource: https://clue.io/

Up-regulated or higher (111):
S100A2 TACSTD2 CSTA QPRT MUC1 MXRA5 TCIM CDH3 IGSF3 TPM1 CAPN1 IGKC GLS SLC6A14 COL1A1 NEAT1 GJA1 IFI6 KRT19 TSC22D3 LUM DNAJC6 KRT13 SFTPA2 VAT1
THBS2 PAPSS2 ANXA4 RFX5 AHNAK2 DNAJC12 ADGRG1 SLPI NPDC1 CDH1 STS FRZB PPL TMEM45A HSPB8 STXBP1 IFI27 SOX4 DSP AQP1 IQGAP1 PDZK1IP1 KRT6A SPINK1 KRT17
S100A7 MMP7 SPRR1B RAB9A CDR2L CD59 PEBP1 KRT16 EMP2 JUP IGL NDNF KRT14 TAGLN2 CYP4B1 VCAN H2BC12L BST2 H2BC12 KRT5 MYL9 HES1 SYBU OPTN ISG15
TRIM29 SLC39A8 KRT6B ALOX15B TFAP2A CXCL13 ITGBL1 RAB11FIP1 CCND1 JCHAIN GM2A H2BC5 H2AC6 TIMP2 AQP3 KRT15 DEFB1 INAVA TNFSF10 ITPR3 SCARB2 CRABP2 DCN SFTPB EGFL6
WSB1 FGG COL3A1 CFB PTPN13 TAGLN CRYAB DUSP1 MFAP5 POU2AF1 MET

Down-regulated or lower (58):
- TEX30 (testis expressed 30)
- RMI1 (RecQ mediated genome instability 1)
- SPRY4 (sprouty RTK signaling antagonist 4)
- CSE1L (chromosome segregation 1 like)
- DUSP6 (dual specificity phosphatase 6)
- CHMP6 (charged multivesicular body protein 6)
- HMGA2 (high mobility group AT-hook 2)
- ITM2A (integral membrane protein 2A)
- PEG3 (paternally expressed 3)
- COTL1 (coactosin like F-actin binding protein 1)
- SDC2 (syndecan 2)
- USP1 (ubiquitin specific peptidase 1)
- SOBP (sine oculis binding protein homolog)
- PHACTR2 (phosphatase and actin regulator 2)
- EZH2 (enhancer of zeste 2 polycomb repressive complex 2 subunit)
- SH2B3 (SH2B adaptor protein 3)
- SPRY2 (sprouty RTK signaling antagonist 2)
- CLGN (calmegin)
- ATP1B1 (ATPase Na+/K+ transporting subunit beta 1)
- HBEGF (heparin binding EGF like growth factor)
- HHEX (hematopoietically expressed homeobox)
- LSM6 (LSM6 homolog, U6 small nuclear RNA and mRNA degradation associated)
- ING3 (inhibitor of growth family member 3)
- PLPP3 (phospholipid phosphatase 3)
- SLC20A1 (solute carrier family 20 member 1)
- NKX3-1 (NK3 homeobox 1)
- LYZ (lysozyme)
- CREB1 (cAMP responsive element binding protein 1)
- NID2 (nidogen 2)
- EIF5 (eukaryotic translation initiation factor 5)
- CHST2 (carbohydrate sulfotransferase 2)
- FOSL1 (FOS like 1, AP-1 transcription factor subunit)
- RANBP1 (RAN binding protein 1)
- SATB2 (SATB homeobox 2)
- FST (follistatin)
- PTX3 (pentraxin 3)
- G0S2 (G0/G1 switch 2)
- H4C3 (H4 clustered histone 3)
- CDC25A (cell division cycle 25A)
- TNPO1 (transportin 1)
- FXYD6 (FXYD domain containing ion transport regulator 6)
- TGFBR2 (transforming growth factor beta receptor 2)
- ID4 (inhibitor of DNA binding 4)
- ENPP1 (ectonucleotide pyrophosphatase/phosphodiesterase 1)
- TRIB2 (tribbles pseudokinase 2)
- PHLDA1 (pleckstrin homology like domain family A member 1)
- SLC5A6 (solute carrier family 5 member 6)
- RPA3 (replication protein A3)
- COQ8A (coenzyme Q8A)
- TMEM158 (transmembrane protein 158)
- DEK (DEK proto-oncogene)
- TMSB15A (thymosin beta 15A)
- RNF138 (ring finger protein 138)
- CCNE2 (cyclin E2)
- IFRD2 (interferon related developmental regulator 2)
- BAG2 (BAG cochaperone 2)
- FOLH1 (folate hydrolase 1)
- ECI2 (enoyl-CoA delta isomerase 2)
